Organism: Homo sapiens
Source: Enrichr library LINCS L1000 CRISPR KO Consensus Sigs
Set type: genes differentially expressed after knockdown, knockout, mutation or overexpression of the named gene
Resource: https://maayanlab.cloud/sigcom-lincs/#/Download

Up-regulated or higher (248):
SLBP FOXF1 HNRNPA3 COPS7A CD302 FAM216A SLC2A4RG MCM2 TRMT5 BANK1 ATP13A3 CCL19 P2RY14 HMGN2 ANXA6 ASPM AMD1 PSRC1 PTTG1 ADI1 GSTA4 PDIA3 RAD23B GPR171 TFF3
GINS1 GEMIN2 SORL1 SAP30 WWTR1 DEPDC1 UBE2S MPHOSPH9 PPA2 ZBTB18 GPRC5C CCNF RFC2 PRDX4 CADM1 SPC25 CBX3 NR2F2 ERI2 SMARCD2 CD99 POLG2 CCR5 TSNAX NKG7
ATF1 RFC5 LMNB1 OTULINL ZNF239 OSBPL8 CDC20 APMAP ANP32E KCNE4 LBR TMEM14B CLEC11A LYZ PRDX2 AKR7A3 PAK1 PTK2 PBK DNAJC12 ABCC4 CD2 B4GAT1 PPP1R2 EXPH5
GRB14 NEK2 OIP5 IL2RB NPTX2 SUCLG2 NDRG3 CTSC DCP2 NMU CST3 CCNA2 ASF1A TBL1X PRKAR1A RPS4Y1 ELOVL6 LAPTM4B FCER1A PHTF2 TM9SF3 TMED7 COMMD8 SPCS3 AGPAT5
USP1 MXRA7 BCHE CKB HSDL2 TOP2A FGL2 GZMK FGFR3 CDT1 NEIL3 SERPINF1 AKR7A2 KIF20A STMN1 FBXO5 ATP8A1 NRGN TMX1 DHFR SYNGR3 PLN SMC1A COPS4 HOXB6
DEGS1 KRT18 PLS3 AKAP7 SEC23A TMEM106B MAD2L1 CENPU MYCL RNF138 TOM1L1 CDCA4 AKAP11 CPVL CIT PRKACB NUSAP1 FKBP10 FASN TMX4 RNASE6 SKP2 CD320 CENPF PNMA1
ITGB3BP CXCL9 DCK GNG10 EXOSC4 POLE2 RGS5 AURKA NEK7 MS4A6A PRPS2 BIRC5 CDKN3 TBC1D4 RRM2 RMI1 SPTSSA LAMP5 SRP9 PRIM1 TMED2 IARS2 SCML1 DEK RAB20
CCDC47 GZMA CCNE2 APPL1 SNX10 KANK2 CXCL12 IGFLR1 BNIP3L MBP TMEM38B APOBEC3B CEBPA TYMS UBL3 INSIG1 SLC37A4 CCNB2 SSX2IP HELLS RNF130 TMEM106C PLK1 COQ8A MICU2
GINS2 KCNJ8 HADH CDK1 SIDT2 TMT1A PLA2G12A MCM6 ECI2 C7 INPP5F HAT1 SLC3A1 RNASEH2A DCXR CHN2 DLGAP5 SCD NUCKS1 CD81 STK17A NINJ2 ERLIN2 PRF1 DSE
RPA3 CRLF1 TOB1 KLHL23 HMMR SUZ12 CDC7 PLAT ZCCHC24 SELENOP TACC3 IMPDH2 PTGER3 GTSE1 SPON2 MAGED1 IMPA2 HMGB3 HMGB2 ID1 NCAPG HLTF RACGAP1

Down-regulated or lower (246):
ABCG2 ABLIM1 ACKR3 ADM AFTPH AKR1B10 AKR1C1 AKR1C2 AKR1C3 ANXA1 AOC1 APOD AQP3 ARHGEF12 ASS1 ATF4 ATP6V0E1 ATP6V1F AZU1 BACH2 BCL3 BHLHE41 BID BRINP1 BTG1
BTG3 CA12 CASP10 CAV1 CCL20 CCNL1 CD38 CDA CDKN1A CEACAM1 CEACAM6 CEACAM7 CFD CHAC1 CHI3L1 CHST15 CLCA4 CLDN10 CLDN8 CLIC5 CLTB CNOT4 CRABP2 CRISP3 CRNN
CRYAB CRYBG1 CSTA CSTB CTSD CTSS CX3CL1 CXCL3 CXCL5 CXCL8 CYBA CYP1B1 CYP4B1 DBI DCX DDX21 DEPP1 DHRS9 DNAJA1 DNAJB1 DNMT3A DOCK9 DUSP5 ECM1 EGR1
EIF2S3 EIF3A EIF5A ELANE EMP1 EPS8L1 EPS8L2 ETHE1 EYA2 FABP4 FABP7 FADS3 FGB FN1 FNDC3B FXYD5 GABRP GADD45A GAPDH GCNT3 GJA1 GLOD4 GPNMB GPRC5A GRN
GSN HMOX1 HSD17B2 HSPA1A HSPH1 HTRA1 IER5 IFI27 IFI6 IFIH1 IFIT1 IFIT3 IFNGR1 IL1B IL1RN INAVA INHBB ISG20 KDM5A KLF5 KLHL24 KLK10 KLK11 KLK13 KRT13
KRT14 KRT15 KRT16 KRT17 KRT23 KRT5 KRT6A KRT6B KRT7 KRT81 KYNU LAMB3 LAMC2 LCN2 LITAF LYPD3 MAFB MAFF MARCKS MBD2 MFAP5 MGLL MIA MME MMP7
MT1E MT1F MT1G MT1H MT1HL1 MT1M MT1X MVP MX1 MYBPC1 MZB1 NFKBIE NTRK2 OPTN OXTR PARP6 PDE4B PDZK1IP1 PELI1 PERP PI3 PIM1 PIP PLIN2 PMAIP1
POU2AF1 PPL PPP1R15A PRAME PRTN3 PTK2B PTX3 RAB11FIP1 RABEP2 RALB RBM34 RELB RGCC RHCG RIPK2 RND3 RRAGC RRAGD S100A12 S100A7 S100A8 S100A9 SAMD9 SAT1 SCD5
SCEL SCGB1D2 SCGB2A1 SCGB2A2 SCPEP1 SERPINB2 SERPINB5 SIRPA SLC16A1 SLC2A5 SLC2A6 SLC6A14 SLPI SNAP25 SORBS2 SPRR1A SPRR1B SPRR3 STC2 SWAP70 TICAM1 TIPARP TM4SF1 TMEM45A TNF
TNFAIP2 TNFAIP6 TNFSF10 TP53I3 TPD52 TPD52L1 TRAF3IP2 TRIM16 TRIM29 TSPO UBE2G1 UBE2L6 UGT2B28 USP7 VNN1 VPS37B VTCN1 ZC3H12A ZDHHC6 ZFP36L2 ZIC1

Gene list: STAT4
